Organism: Homo sapiens
Source: Harmonizome dataset NIBR DRUG-seq U2OS MoA Box Gene Expression Profiles
Set type: drug perturbation
Association: gene-drug perturbation associations by differential expression of gene following drug perturbation
Measurement: gene expression by RNA-seq

Increased expression (30):
RPS14, ROMO1, COX8A, RPS27, RPL38, RPL18, RPL37A, COX5B, EIF5AL1, PTRHD1, UBC, ATOX1, RPS15, C12orf57, RPLP2, S100A2, NDUFA11, COX6B1, NAA38, AP1S1, KLHDC7B, GSTP1, RPS5, RPL28, SNRPB,
RPL35A, CIB1, MZT2A, YDJC, POLR2E

Decreased expression (6):
CUTA RPL11 IFNGR1 GRK3 RRM2 RNASE1

Set: AA-02-FS13_0.01uM
Dose=0.01uM, Benzylhydrazine (Novartis, 11157)
Link: https://pubchem.ncbi.nlm.nih.gov/compound/11157
